# GOLM2

Organism: Homo sapiens
Source: Harmonizome dataset CM4AI KOLF21J CRISPRi Gene Perturbation Atlas
Set type: gene perturbation
Association: gene-gene perturbation associations by differential expression of gene A following perturbation of gene B
Measurement: gene expression by RNA-seq

golgi membrane protein 2 (NCBI Entrez Gene Database, 113201)

Increased expression (217):
PPEF2, C3orf22, OR2A1, TF, KCNE4, ROPN1B, TDRD10, NHLH1, SLC39A12, CATSPER3, EMX2, PARVG, MS4A5, SMCO3, TECRL, MEIG1, OR13A1, GUCY2F, EPPIN, ADRB2, SIDT1, RBBP8NL, LMX1A, MEPE, CASQ2,
SEMA3F, EN1, TARM1, PCDHB8, SMCO1, FGF7, SLC10A6, SOX14, TMEM132C, DCAF4L1, CD22, IL1R2, CDKN2A, SSX1, CDK5R2, IL33, FOXG1, PITX3, OR14A2, ZNF648, CTRB2, OR1G1, MYOC, AMIGO3, TAS2R19,
KCNU1, GJA10, OR8A1, CDKN2B, CD300E, OR5P3, CACNG1, GNLY, USP26, C12orf71, TNIP3, SPINT3, GIMAP2, MYOM2, IZUMO4, OR5H2, CBLN3, GOLGA6L4, CD48, JCHAIN, PCDHGB3, BMP5, NANOS3, TUBA3E, CELF3,
MISP, NPIPA8, PCDHA7, CLEC5A, LILRA6, THEM5, LOC122455340, ARMH2, VXN, SLC38A3, DLX1, PCARE, CLEC6A, DIPK2B, GUCY1A1, SLC17A8, ARL13A, LY96, CHIT1, SPATA9, NECTIN4, CCDC194, CLEC1A, PDK4, TTC24,
DRC5, ADCY4, TBC1D3I, CITED1, RIPK3, TSNAX-DT, TMDD1, H2BK1, DEFB135, LGALS12, GDPD3, ORM2, P2RX1, SLC2A5, SMPX, RPA4, ZP2, ASIC3, CIDEA, DBX2, PRR15L, PLGLB2, SCN3A, GH2, FGF10,
TRPM8, ZAR1L, OR2D2, GRAPL, TFAP2A, GAL3ST2, HNF1A, COMP, KCNN4, GPR119, IFITM5, RSPH10B, FOXC2, SPATA25, HKDC1, HMGCS2, KLHL1, HSD17B13, OR56A4, RNF112, MAGEA12, C1orf87, ACSBG2, CFP, MIS18A,
ZNF696, COX15, OSBP, ZNF284, SYNCRIP, SNRPD1, ST18, TRPM3, GNL2, NUDT19, DNMT3A, SCAP, GCN1, KDM5B, GRK6, PODNL1, COL9A2, PPP1R14C, FMR1, ZNF805, MRPS14, MTA3, CCR9, PPP1R1C, STPG2,
SOCS3, MMP16, SLF2, STX18, GARRE1, BCLAF1, LARP1B, CFAP47, EMP1, TRIM62, CPLANE2, CD68, DCUN1D5, MTFR2, ELP3, FADD, MPDU1, SLC35F5, SPACDR, FAM229A, TET3, RAB11FIP4, AKAP6, B3GNT5, PROC,
VWDE, RPL27A, TRAF2, RBM12B, ALKBH1, SMIM10L2B, STRN3, RHBDD1, ATP2B4, THRA, NKIRAS2, RCHY1, ZNF140, CLPP, ZBTB44, NQO2, ZFP82

Decreased expression (107):
TIFA COL17A1 GPR20 ENPP3 TMEM132E FUT6 PLGLB1 LRRC31 NPNT MYOZ2 CCDC42 MS4A12 OR8D4 ERAP2 PTGER1 GLUD2 SLC46A2 IZUMO3 SULT6B1 PGBD4 ATP1A4 C5orf58 ABCG5 HTD2 ATRNL1
FLACC1 HSD11B1 C2CD4D GPR150 OPTC BTNL8 POMC MRPL37 CHMP3 SNX12 GOLM2 RHBG SDR42E1 NXT2 EFCAB12 TEKTIP1 SYNPO2L PDAP1 SPMIP4 TTPA MEI1 SERPINB4 DNAJC12 HOGA1 RSPH14
PKN3 DDAH2 TTC7A NBPF9 ELOF1 SERHL2 UBL3 B3GALT4 SUPT16H CDK19 NME4 CLDN7 RAB3B SCARA5 BMPR1A MRM2 SLC35D4 GUCD1 NEBL AP3D1 SLC5A4 NUP133 BHMT CHAD PCP4L1
LRRC66 RRP1B SNN KIAA0040 FCER1G MMP23B SLC2A10 CCNA2 APELA CALU HINFP ICE2 CNN2 TUBB2A MTHFD1L ANAPC5 BIN3 FARSB DEF8 DRC3 C16orf89 S100PBP BCAT1 PSD3 SRRM2
NUDT14 CDH26 TMEM140 SEC22B SELENOV ARHGAP9 ST3GAL6
